Organism: Homo sapiens
Source: Harmonizome dataset Carcinogenome Chemical Perturbation Carcinogenicity Signatures
Set type: small molecule perturbation
Association: gene-small molecule perturbation associations by differential expression of gene following small molecule perturbation
Measurement: gene expression by L1000 assay

Increased expression (20):
PNKP, ST3GAL5, ABHD6, WIF1, RBKS, GNAI1, RBMX, GRB10, CDK7, C1QB, HSD17B7, FBXO11, MMP1, CRIPT, AP5M1, GNA14, TMEM135, NPY1R, TIMM17B, CSNK1A1

Decreased expression (14):
- HAT1 (histone acetyltransferase 1)
- TUBB6 (tubulin beta 6 class V)
- IARS2 (isoleucyl-tRNA synthetase 2, mitochondrial)
- PUF60 (poly(U) binding splicing factor 60)
- SCRIB (scribble planar cell polarity protein)
- COPS7A (COP9 signalosome subunit 7A)
- ACAA1 (acetyl-CoA acyltransferase 1)
- SNRPD3 (small nuclear ribonucleoprotein D3 polypeptide)
- MRTO4 (MRT4 homolog, ribosome maturation factor)
- SMPD4 (sphingomyelin phosphodiesterase 4)
- ATP6V0B (ATPase H+ transporting V0 subunit b)
- NOP14 (NOP14 nucleolar protein)
- SLC52A2 (solute carrier family 52 member 2)
- EYA2 (EYA transcriptional coactivator and phosphatase 2)

Gene set: CRCGN017_MCF10A.WT.HP_24H:D23
3,3'-dimethoxybenzidine.2hcl 32.09 um perturbation at 24 h in MCF10A.WT.HP (Carcinogenome)
